ZNF35
Homo sapiens, CM4AI KOLF21J CRISPRi Gene Perturbation Atlas, Harmonizome

Up-regulated genes (273):
TAL2 HNRNPDL CRX TBC1D3B RHOXF2B MYCT1 GATA4 DAND5 MAPK8 EXT2 TNNI2 MARCOL APOBEC3H ADRM1 SLC36A3 SIX3 DEPP1 OXGR1 C8B NDST4 PEAR1 ORM1 RGSL1 PGLYRP1 TRDMT1
ABCB11 IYD ANGPTL8 TP73 MMP12 SLC22A25 DLX5 IL22RA1 VTN ANKRD33 KIZ APOF TMEM275 DZANK1 TRPV3 RASGRP3 PSMB4 RSPO3 AMER3 TEAD2 WASHC2C RAP1GAP2 DES EBF3 NPPB
C16orf54 SLC18A2 POU5F1B UTS2 ADAMTSL5 LMOD2 SLK GATA2 APOBEC4 WFDC8 CAPN14 PPP1R3C RHAG KRT80 TGM1 ARGFX HMGCLL1 PCDHGA4 SACM1L TBX21 C1orf105 RXFP2 KCNN4 NIPSNAP3B CYCS
TTC36 SULT2A1 GAPVD1 AJAP1 CD274 TRAPPC3 PSMB8 PAX4 SDHA MICALL2 RHOXF1 TMPPE LRRN2 ITGAD GJB1 GRIA2 H2AC19 OGFOD2 MB ACVR2B NRM FRYL LPAR1 HDC PRM1
APOH MKI67 CTAGE15 OR5A1 GOLGA6L2 TEX12 OAS1 OSGIN1 KLF14 KRT17 UCP1 POU3F3 PRR15L ADCY4 ACER1 CDC37 SLC25A31 FMO2 MYLK2 SMIM45 PARP3 HES3 ATG9B MRC1 IL18RAP
CRACD PAX8 DEGS2 GNAT3 ZGLP1 ADRB2 PCDHB11 TGM3 STRN4 FAM174B ZNF592 FOXN4 DQX1 ICAM5 TFEC TMEM31 OR2A25 HMGCL POTEI DNPEP PRKCI TMEM238L ACTMAP BAK1 RPL27A
CGB7 OR6F1 SPATA22 TGM7 HRCT1 EXO5 TMSB4X INSYN2B GFY CYS1 CCR4 SLC35G5 H2BW1 GATA1 ATP1B2 DPEP2 H3-3A FEZF2 NAT16 LRRC55 TEX53 CLEC7A TMPRSS7 LRRC73 IGSF6
TSGA13 GABBR2 CPO OR51E1 GRK6 RETNLB SRGN CASP9 ALG10B SIGLEC5 SMOC2 SERINC4 CTXND2 ODAPH ZFAND3 HINT1 ELOA2 TTLL2 DCAF8 MPHOSPH9 LITAFD HS3ST2 HBA1 TRIM77 CCL5
AMPH OR1I1 DIPK2B SLC39A3 CBY2 TMEM9B ARHGEF25 CSE1L MRPS23 SIX6 SYTL4 AP1M2 SEC14L2 POU2AF1 PCDH20 GDF10 ITGAM CLCA1 CFAP107 TF ZNF556 XTBD1 DNTTIP1 PXDC1 SLC22A7
NUP50 TMEM160 GNE CAPG RAB36 C8orf89 ATOH7 SLC10A5 TPM4 UMOD PTP4A1 FOXE3 PPP1R27 NEIL3 YWHAQ PRPSAP1 LHX5 TFAP2D MYOZ2 GBX1 ZNF728 NKX6-1 GIMAP4 CALHM2 FAM177B
OTOGL ZAR1L OR14J1 TGM5 ZIC4 PLA2G12B ETV4 SLC39A2 PRB2 WFS1 DUSP29 OVGP1 SEC14L3 INSYN2A RACK1 VTI1B SMIM38 OR13A1 ZNF800 AVP MAGEB17 COPS3 PLCD4
